LJP009 A549 24H-MLN-8054-0.37
Homo sapiens, Enrichr library LINCS L1000 Chem Pert

Set type: genes differentially expressed after treatment with a drug or compound
Resource: https://clue.io/

Up-regulated or higher (3):
- GSTA4 (glutathione S-transferase alpha 4)
- CDKN1A (cyclin dependent kinase inhibitor 1A)
- BTG2 (BTG anti-proliferation factor 2)

Down-regulated or lower (4):
CYCS FOS NTRK2 PROM1
